Organism: Homo sapiens
Source: Enrichr library LINCS L1000 CRISPR KO Consensus Sigs
Set type: genes differentially expressed after knockdown, knockout, mutation or overexpression of the named gene
Resource: https://maayanlab.cloud/sigcom-lincs/#/Download

Up-regulated or higher (245):
EFHD2, HSP90B1, KRT14, STXBP6, PTBP3, MECOM, COX6C, TBC1D31, IL6ST, ASAP1, YAF2, SCML1, LMO2, RGS5, TKTL1, FAM50A, CREBZF, DDAH1, KLF6, EEF1D, UPF3B, EPPK1, CSRP2, SLC25A13, ANXA3,
TCTA, SLPI, CX3CL1, USP11, ARGLU1, CXCL13, YAP1, LRRFIP1, CNPY3, ELF1, ARF3, MAGEA12, EGLN1, ITM2A, KPNB1, SERPINB9, ADGRG2, GSTA1, CD200, RBPMS, WBP11, HSPH1, CD93, SSX1, CTSH,
ANGPT2, MAGEA11, HSPA6, NKX3-1, NID1, ICAM2, TAP1, HSPB1, SYNCRIP, CXADR, PITX1, HSPA4L, MCAM, MID1, ADAM10, BCAP31, TPTE, ELMO1, AMDHD2, ANKRD10, MAL, LRP4, DOCK9, HMOX1, VWF,
ASB9, PSPC1, GNAS, DSG1, TFF1, MAGEA1, TBL1X, PLEKHA1, HMGA1, MTA1, HTATIP2, KLK11, ABLIM1, ARG2, ARHGEF7, SSR4, FKBP4, ITGA6, CRIP1, PPFIBP2, SMC1A, ZNF281, COL15A1, PSCA, ATP6AP1,
CHST11, TAX1BP1, CD99, ELOC, NSDHL, SERPINA1, GRB14, LEF1, SLCO3A1, SF3A1, CCN1, INSR, CHMP4A, UCP2, DENND5A, RRAD, RETREG1, MAGEA6, ANO1, BMP2, NOP56, BRD4, KRT13, RFX5, MAFB,
FOXE1, TFPI2, LSM5, CYTL1, MAGEB2, MBOAT7, ITM2C, HMGN3, EGR1, CAV2, IL6R, ATP1B3, AQP3, STK24, MAGEA3, PIR, MICB, TM4SF1, ENTPD1, ZNF185, S100A10, MYH9, ZMYM2, RELB, CXCL10,
ARMCX6, TIMM13, LIMCH1, PNN, HLA-DPA1, STC1, EGFL6, FAM169A, MTF2, RPS4Y1, AKAP17A, CHPT1, TXNL4A, EPHA2, TSPAN8, MAPRE1, COL9A3, PMAIP1, WFDC2, CAPG, CXCL9, APOLD1, GABRE, DHRS2, ALDH1A2,
SLK, S100P, CDKN1A, RBM25, RUNX3, KLF4, IGF2BP3, ATP5F1E, SUPT20H, GAB2, PRAME, PELI2, MEF2C, PLAC8, CYP4B1, DNAJA1, IL1RN, GCLM, ATF3, AKAP12, ATOX1, SPINK1, FGFR2, NELL2, KRT18,
PPARG, CHD7, MTUS1, SELE, RPS26, PLAAT3, KCNJ16, SASH1, PSMA7, BAG3, MSLN, SGK1, ATAD2, HHEX, TSC22D1, UPF3A, TNFRSF21, ARHGAP29, HSPB8, HACD3, RBM47, TACSTD2, MSMB, SHTN1, MAGEA4,
CRK, ZYX, HSPA1A, KRT17, TESC, ALDH3A1, RXYLT1, ATP6V1C1, ZHX2, PRKCQ, PDE10A, PDE8B, EIF3A, KPNA4, BID, GADD45A, FNBP1, FXYD5, GNG11, RNF128

Down-regulated or lower (242):
ABCF1, ACTA2, ADARB1, ADH1B, ADH5, AEBP1, AKR7A2, AKR7A3, ALCAM, ALDH1A3, ALOX15B, ANK2, APLP2, APOD, AREG, ARHGEF10, ASPN, BCL2A1, BEX1, BMI1, BNIP3L, BPHL, C1QTNF3, C4BPA, CACNA2D2,
CADM1, CASP2, CCDC85B, CCN5, CCNB1, CCNB2, CD248, CD59, CDC25B, CDH11, CDO1, CEMIP, CHGB, CHI3L1, CIT, COG7, COL11A1, COL6A3, COLEC12, COMMD8, COMP, COX7A2L, CPA3, CRYM, CTSK,
CTSZ, CXCL12, CXCL14, CYB5R1, CYBRD1, DCK, DCN, DENND1B, DLST, DPYD, EAF2, ECI2, EFEMP1, EFHD1, EIF5A, ELN, ENC1, ENO2, ENPP1, ENPP4, EREG, FAM3C, FAP, FBLN1, FBXO3,
FCGR2B, FEZ1, FOXC1, FST, FSTL1, GALNT1, GAS1, GCA, GFAP, GFPT2, GJA1, GLO1, GLS, GLUL, GPM6A, GPM6B, GPNMB, GRSF1, GSE1, GYPC, HADH, HBD, HMGCR, HMGN4, HOXB5,
HPGD, HS3ST2, IDO1, IFI6, IFITM1, IFITM2, IFRD2, IGFBP5, IGFBP6, IL13RA2, IL1R1, INHBA, INSM1, IRX5, ISLR, ITGB4, ITGBL1, JCHAIN, KCNS3, KDELR2, KIF1A, KIFAP3, KLF10, KRCC1, LAMP5,
LEPR, LMO3, LOX, LOXL1, LRP1, LRRC15, LRRC17, LTBP1, LXN, LY96, LYVE1, MAD2L1, MAP7, MCM6, MCOLN1, MFAP2, MFAP5, MGAT2, MMP1, MOXD1, MS4A4A, MT1E, MXRA8, NFASC, NID2,
NOL3, NOTCH2, NPIPB3, NR2F1, NUDT11, NUSAP1, P4HA1, PCSK1N, PDGFD, PDGFRA, PDGFRL, PDHX, PEX11B, PIK3R1, PIP5K1B, PLAT, PLAU, PON3, PPA2, PPP1CB, PPP2R1A, PPP3CB, PRKAR2B, PTGIS, PTK7,
PTPRN2, PTPRZ1, PXDN, RBM3, RBP1, RCN1, RGS4, RNASE1, RPL10, RTN2, RTN3, RUNX1, S100A8, S100A9, SALL2, SCG2, SCRG1, SDC1, SEL1L3, SELENOP, SEMA3C, SEMA4C, SERPINE2, SFRP4, SIRT3,
SLC15A2, SLC16A1, SLC25A14, SLC26A2, SLC5A6, SMYD3, SNCA, SNCAIP, SOCS5, SPON1, SRPX, SSPN, SST, STEAP3, STMN2, SUGCT, SUMO3, SUPV3L1, SYT1, TAGLN, TAGLN3, TBC1D16, TCFL5, THBS1, THBS2,
THY1, TIMP3, TIPRL, TPBG, TRIB2, TSPYL1, TTC19, TTC38, TUBB2A, TUBB3, TXNDC9, TXNIP, UBE2N, UGDH, UROD, VSIG4, XYLT1

Gene list: NAT1
